Organism: Homo sapiens
Source: Enrichr library Table Mining of CRISPR Studies
Set type: hits from tables of published CRISPR screens

Genes (34):
ABCB10 ACP6 CASC15 CCDC66 CDR1AS CNIH4 EIF4G3 FADS2 FAM53B FOXO3 HIPK3 IKBKB KCNH1 KHDC4 LARP1B METTL3 MTO1 MYLK PRKCI PTK2 PVT1 RNF13 SHPRH SLC30A7 SLC71A1
SMYD4 STIL TCF25 TTBK2 UBAP2 VCAN WDR37 ZKSCAN1 ZNF292

Gene set: Potentially putative functions circrnas involved, PMC5799710 (Table1)
Study: PMC5799710
